Gene set: NLRC3
Species: Homo sapiens
Database: Harmonizome dataset LINCS L1000 CMAP CRISPR Knockout Consensus Signatures
Description: NLR family, CARD domain containing 3. This gene encodes a NOD-like receptor family member. The encoded protein is a cytosolic regulator of innate immunity. This protein directly interacts with stimulator of interferon genes (STING), to prevent its proper trafficking, resulting in disruption of STING-dependent activation of the innate immune response. Alternative splicing results in multiple transcript variants. [provided by RefSeq, Feb 2014] (NCBI Entrez Gene Database, 197358)
Link: https://ncbi.nlm.nih.gov/gene/197358
Set type: gene perturbation
Association: gene-gene associations by differential expression of gene A following perturbation of gene B
Measurement: gene expression by L1000 assay

Increased expression (249):
DNAJA3, GNAS, FIS1, WASHC4, MAP7, XPO7, ABLIM1, RPS4Y1, HAL, HSPB8, AUTS2, TACSTD2, AQP3, OXTR, CALML5, STAT3, TFAP2C, TNS3, FABP7, TSC22D2, TLR4, SPINK2, PERP, SNX7, HMGCS1,
SOX11, DEFB1, TAGLN2, TNFSF10, ALDH8A1, SPARC, ZNF512B, TNFRSF10B, NES, HOPX, DNAJB6, EIF1AY, EIF5A, ZBTB20, NPIPB3, KRT7, SLC25A37, NOTCH2NLA, SCGB2A2, MTCL1, PBX1, NFIB, KDM5D, IMPA2, PPL,
MCL1, PXDN, NAV2, CIT, HELLS, FHL1, KBTBD11, CXCL12, SRSF1, P4HB, TLE4, TM9SF3, S100A7, ECHDC3, BHMT2, IRS2, LITAF, FXYD3, SEMA6A, LYST, LRIG1, LIMCH1, SPRR1B, HECA, KRT23,
TMCC1, SERPINB4, SPRR3, FNBP1, CASP2, RET, RASA4, KRT14, VCL, AMACR, PCLAF, CLU, CADM1, FGFR1, JPT2, MBD1, SEC14L1, CX3CR1, SPRED2, C9, HLA-A, CARMIL1, JADE1, RHOB, IER2,
PEA15, TXLNA, FSTL1, TNFAIP2, RND3, RBPMS, HDHD5, TGM2, ARG1, CROCCP2, PNISR, PTCH1, CNOT4, KLF6, ABCA1, HMG20B, BEX3, NCOA3, FKBP11, MARF1, TBL1X, HLA-B, ZFAND5, CLIP1, KRT18,
RFTN1, SRSF5, PLAGL1, AKAP8, MELK, TMCC2, ALDH7A1, IL32, GAL, TAL1, ACTB, PBX3, PCMTD2, CRHBP, TCF4, MKNK2, TRIP6, ZNF264, CPS1, SFRP1, CELF2, PTN, ACAD8, KIF20A, PADI2,
TRIM29, GPX3, LRRC37A3, LONP2, KLK10, PDZK1IP1, TYRP1, KAZN, PLK2, GLTP, KRT1, RBM5, MAN2A1, MPHOSPH8, TMPRSS11E, DHTKD1, MYBPC1, MPDZ, GTF2H2B, RABEP2, GABARAPL1, KLK12, SEMA5A, PDAP1, RBM26,
RGS5, ZNF750, UBXN7, RASSF2, LYPD3, SORBS2, KLK5, R3HDM4, MCM5, TLE1, MICAL3, DIO2, TNKS, PRKDC, EIF4B, TNS1, F9, NUP210, DAB2, CYP2C8, FGL1, CTNNA1, UGT2B4, KPNB1, DRAM1,
CLDN10, SLC2A10, RPS17, GRIA2, TRMT2B, KLK13, HMBOX1, MPO, LECT2, PACSIN2, ENSA, GARS1, CRCT1, KCNJ16, SIRT3, CYP2J2, ACSL1, TMBIM6, TUBB2A, MAF, ENTPD4, PCBP2, CSF1R, SECISBP2, AP3D1,
ATP2B4, CRP, CTTN, SERPING1, TTC39A, CHMP7, ECHDC2, YBX3, MYOF, CAV2, CDIPT, GRHPR, KLF4, DDX17, MPPED2, PGBD5, DLG5, GUSBP3, DNAJA1, WWC1, AMPH, ZC3HAV1, GFOD1, PDE4B

Decreased expression (249):
HS2ST1, SSBP2, PTGS2, BMP4, LYZ, LCN2, EVI2A, MDK, PLAT, CXCL3, TM4SF1, THBS1, IFI44, REG1A, ENC1, STEAP1, BTK, ANPEP, H1-2, GALC, CYP1B1, AKR1C3, PCP4, SLC39A8, AGR2,
SELENBP1, FCGBP, CDKN2C, LPAR6, SERPINE2, HBEGF, IGLL1, PIR, COL6A3, GPX2, HK2, NQO1, SNAI2, MYRF, DDX60, MARCKSL1, CCL20, INHBA, TCL1A, NID2, MMP12, EFEMP1, KYNU, LHFPL2, GATA6,
AHR, VIL1, MAGEA3, CNN1, CHI3L1, PTGER2, GREM1, MAL, GPRC5A, CAMP, PCSK1N, SCG5, FST, OLFM4, DPEP1, SRGN, PAN2, APOBEC3G, PPARG, AEBP1, HSD11B2, TCF21, VEGFA, CDC20, CD320,
POSTN, GCNT3, MMP1, WT1, HTRA1, UBE2L6, MGAT2, CASP10, LTF, COMP, SFRP4, NT5E, SELENOF, CCL8, TSPAN8, MX1, CLEC2B, CCRL2, TPM4, IFI35, PPT1, SRC, AMDHD2, LGALS13, SEMA3B,
CD38, CD7, GCHFR, IL1R1, PHACTR1, RGS4, SLC7A11, PLK1, TFF1, LGALS4, EPS8, HLA-DMB, IGFBP2, CD52, ARHGAP15, ADI1, ALOX5, FUT8, PEG3, CDC42EP3, RAMP1, ENO2, LYL1, HEPH, GPRC5C,
CD96, EBAG9, WFDC2, EPS8L3, ITGAE, NELL2, NR4A2, STC1, TMEM126B, FCGR2B, RNF43, PIGP, BCL2A1, SST, BAG2, ADD3, CCL13, SMYD3, C1GALT1, PLEKHF2, COL16A1, FCER1G, RASGRP1, REG1B, HLA-DQA1,
MX2, VPREB3, ADORA2B, LOX, CYTIP, ROR1, F2RL1, GZMB, CEBPD, ICAM2, EAPP, TCIRG1, CXCL8, GPR65, ALDH3A1, H2AC6, KRT19, HAS2, TMEM14A, CD48, CTSD, GCH1, PRSS3, NDRG1, PDZRN3,
FLRT2, REG3A, DMBT1, NUPR1, BCL10, LPXN, SLC38A6, SMC1A, NBL1, NEDD4, CLEC10A, RARA, TDP2, RGS16, SAMSN1, AK1, CDH11, TNFRSF14, AOC1, TRPV2, RTN3, IQGAP2, DCK, SEC23A, TPSAB1,
ODC1, CREM, S100A9, ACP5, SP100, CRIPT, NDUFB5, GNAO1, CD69, PRKACB, HMGN4, RPA3, STAT1, MMP9, XCL1, S100B, SRPX, MXRA8, IL2RG, FKBP1B, G0S2, CEACAM6, MGAM, LGALS3BP, APIP,
B3GNT2, ISG15, GBP1, CXCL9, DUSP9, AKR1C1, WTAP, COL14A1, BCAS2, MALL, SCAND1, IRS1, CDKN3, DPP4, ARNT2, CD19, TGFB1, BTG3, TEX10, RHOBTB3, EMC9, CYP1A1, ACTA2, ACTL6A
